CRCGN015_MCF10A_48H:J20
Homo sapiens, Harmonizome dataset Carcinogenome Chemical Perturbation Carcinogenicity Signatures

simazine 34.02 um perturbation at 48 h in MCF10A (Carcinogenome)

Set type: small molecule perturbation
Association: gene-small molecule perturbation associations by differential expression of gene following small molecule perturbation
Measurement: gene expression by L1000 assay

Increased expression (10):
SSBP2, ZW10, CCDC92, CASP2, DHDDS, MTA2, NT5DC2, THSD1, CRKL, LEP

Decreased expression (6):
ADH5, MTO1, TIPARP, CANT1, SLC9B2, CDPF1
